A549 LENALIDOMIDE 1ΜM 24H
Homo sapiens, Enrichr library Sciplex Drug Perturbation Signatures 2025

Set type: genes differentially expressed after treatment with a drug or compound
Resource: https://jaspar.elixir.no/

Up-regulated or higher (500):
AAK1, ABCC2, ABHD2, ABI2, ABL1, ABL2, ACACA, ACAD10, ACTN1, ACTN4, ACTR2, ADCY9, AEBP2, AHCTF1, AHNAK2, AHSA1, AKAP10, AKR1B10, AKR1C2, ALDH3A1, ALDH3A2, ALDH3B1, AMBRA1, ANAPC1, ANKRD12,
ANKRD28, ANLN, ANXA1, ANXA2, AP1G2, AP2A1, AP2M1, APTX, ARB2A, AREG, ARHGAP11A, ARHGAP11B, ARHGEF12, ARID4B, ASPM, ASXL1, ATAD5, ATG10, ATL2, ATP1B1, ATP2A2, ATP5MC1, ATP5MJ, ATP5PD, ATP6AP2,
ATP9B, ATRX, ATXN7L1, B4GALT5, BASP1, BAZ1A, BCAR3, BCOR, BLTP2, BMPR1A, BPNT2, BRCA1, BRD10, BRI3BP, BTBD2, BUB1, CACNA2D1, CAMK1D, CANX, CAPN8, CAPNS1, CASTOR2, CATSPER2, CAV1, CBX5,
CCDC186, CCDC40, CCND1, CCND3, CCT3, CCT4, CD99L2, CDK19, CEACAM6, CELF1, CELSR1, CEP128, CEP192, CEP250, CEP55, CFAP44, CHCHD3, CHD3, CHD8, CKAP2, CLASP1, CLASP2, CLSPN, CLTC, CMSS1,
CNKSR3, CNOT4, COL18A1, CORO2A, COTL1, COX4I1, CPLANE1, CRADD, CREB1, CREBBP, CSNK1G1, CST3, CTNNA1, CUL3, CYTH3, DBI, DDX56, DGKD, DHDDS, DHX15, DHX8, DIAPH3, DIP2C, DNM2, DOCK7,
DPEP2, DST, DTD1, DYNC1LI2, DYNC2H1, E2F7, EAPP, EIF4EBP2, EIPR1, ELF2, EMC10, ENDOV, EPC1, ERGIC2, EXO1, EXT1, EZH1, FARS2, FBXO11, FCHO2, FDPS, FKBP3, FLNA, FLNB, FOXN2,
FRYL, FUS, FXYD5, G3BP1, GALNT5, GAPDH, GCLC, GDI2, GGA3, GGCX, GIGYF2, GLO1, GLYR1, GMPS, GOLGA4, GOLPH3, GPR135, GPX2, GRAMD1B, GSTP1, GTF2A2, H2AZ2, HACD3, HCFC1, HERC4,
HIPK2, HIVEP1, HJURP, HM13, HMGA1, HMGA2, HMMR, HNRNPLL, HOOK3, HP1BP3, HSD17B11, HSDL2, HSP90AA1, HSP90AB1, HSPD1, HSPG2, HSPH1, IARS1, ICE2, IGF2BP1, INPP4A, INVS, IPO7, IRF2BP2, ITPA,
JMJD1C, JMY, KANSL3, KAT6B, KATNIP, KCTD1, KDM3B, KIF23, KIF5B, KLHL28, KLHL5, KMT2C, KNTC1, KPNA3, KRT18, KRT8, KRT81, LAMP2, LARGE1, LEPROTL1, LGALS1, LIMS1, LMNA, LRCH1, LRP6,
LRPAP1, LRPPRC, LTBP1, MAGT1, MAP3K14, MAP7, MAPK6, MAPKAP1, MDH2, MED13L, METTL23, METTL2A, MGME1, MGST1, MIB1, MICAL3, MPG, MPHOSPH8, MPRIP, MRPS35, MRTFA, MTCH2, MTMR2, MTPN, MYO10,
MYO9B, MYOF, NAA25, NAP1L1, NBEAL1, NDUFS4, NEDD9, NEK1, NEO1, NFE2L2, NFIB, NHS, NKIRAS2, NKTR, NMT1, NOL10, NOP56, NR3C1, NRCAM, NSD1, NSD3, NT5C2, NT5C3A, NUCB2, NUCKS1,
NUDT5, NUMA1, NUMB, NUP153, NUP155, NUP37, NUP62, NUP88, OLA1, OPA3, PA2G4, PARD3, PBX1, PCED1B, PCNX4, PCYOX1, PDE4B, PDE4D, PDE7A, PDS5A, PDXK, PECR, PFAS, PHB1, PHF12,
PHF14, PIBF1, PIF1, PIK3C2A, PIK3CB, PKN2, PLAAT3, PLCH1, PLEC, PLEKHA1, PLEKHA6, PLEKHH2, POFUT3, POLA1, POLE, POLR2L, POU2F1, PPM1A, PPP1R12A, PPP4R3B, PRDX1, PRKCE, PROCR, PRR11, PRRC2C,
PSMB7, PSMD1, PSMD12, PSMD14, PSMF1, PSPC1, PTDSS1, PTMS, PTTG1IP, PUF60, PUS1, PUS7L, R3HDM2, RAB8B, RAD21, RAD51B, RARS2, RBCK1, RBM41, RBMS2, REEP3, REEP5, RESF1, REXO2, RFLNB,
RFWD3, RFX3, RLIM, RNF13, RNF38, RNGTT, ROBO1, ROCK1, ROCK2, RPL30, RPLP0, RPLP1, RPRD1A, RPS2, RPS3, RPS6, RPTOR, RRM1, RSRC1, RTF1, S100A4, SAFB2, SBNO1, SCARA5, SCMH1,
SDC1, SEC14L1, SEC61A1, SELENOS, SEMA3C, SENP6, SEPTIN7, SERPINA2, SERPINB6, SET, SETD2, SETX, SHOC2, SKA2, SKIL, SLC5A11, SLC6A6, SLC7A11, SLC7A5, SLIT3, SLX4IP, SMAD3, SMC4, SMG1, SMIM14,
SNX5, SOS2, SPATS2, SPRED2, SPTBN1, SRPK1, SRR, SRSF2, SSH2, STIP1, STXBP5, SUPT20H, SYMPK, SYNE2, SYT1, SYTL2, TAPBP, TASOR2, TBC1D16, TBC1D5, TCF7L2, TCP11L1, TEAD1, TFCP2, TFPI2,
TFRC, TGFBR2, THSD7A, TKT, TLR1, TMBIM6, TMEM120B, TMEM192, TMPO, TMSB10, TMX1, TNFAIP8, TNRC6A, TNS3, TOP1, TOP3A, TPI1, TPM2, TPM3, TPM4, TPR, TPT1, TPX2, TRA2A, TRAM1,
TSC22D2, TSPAN15, TTC21B, TTF2, TTLL10, TUBA1B, TUBB, TUBGCP2, TXNL4A, TXNRD1, UBA52, UBB, UBE2N, UBE4B, UBL4A, UBP1, UBTF, UGP2, UQCR10, USP24, USP32, VAC14, VANGL1, VKORC1L1, VOPP1,
WAPL, WASHC3, WDR20, WDR43, WDR62, WDR89, WNK1, XRCC6, ZC3H3, ZC3H4, ZEB1, ZFAND5, ZFP36L2, ZMYND11, ZMYND8, ZNF142, ZNF207, ZNF367, ZNF43, ZNF519, ZNF586, ZNF609, ZNF629, ZNF654, ZRANB3

Down-regulated or lower (500):
ABCC3, ABCC4, ABLIM1, ACYP2, ADAM9, AGAP1, AGFG1, AGO2, AGPAT5, AGR2, AHI1, AK1, AKR1B1, AKT3, ALCAM, ALDH1A1, ALG8, ANKAR, ANKFY1, ANKRD17, ANKRD27, ANO10, ANXA4, AOPEP, APP,
ARHGAP26, ARHGAP5, ARSD, ASH1L, ATP6AP1, ATXN1, AUTS2, B4GALT1, BAIAP2L1, BCAS3, BCAT2, BCL2L1, BCL2L13, BCR, BHLHE40, BICC1, BICD1, BICDL1, BICRAL, BIRC6, BMPR1B, BMPR2, BRD4, CA12, CACNA1D,
CACNB2, CACNG8, CALD1, CALU, CARS1, CCNY, CCT6A, CD151, CD44, CD46, CD55, CD63, CDC42BPA, CDC42SE2, CDR2, CDS2, CENPK, CEP126, CERT1, CHCHD2, CKAP4, CLDN2, CLIP1, CLIP2, CLIP4,
CLTA, CLU, CLUH, CMTM8, CNTN1, CNTNAP3B, COA1, COX6B1, CP, CPEB2, CPNE8, CREM, CRIM1, CRTC3, CSE1L, CSGALNACT1, CTSD, CUEDC1, CUX1, CYB5B, CYP24A1, CYP4F3, CYRIB, CYSTM1, DCAF6,
DCBLD2, DCP1A, DENND4A, DENND4C, DICER1, DLGAP4, DNAJC7, DNMT3A, DOCK1, DOCK4, DOCK5, DPP8, DPY19L3, DRAM1, DUSP5, EFNA5, EFR3A, EGLN1, EHBP1, EIF1, EIF3K, EIF4A3, EIF4G1, ELMO1, EML4,
EMSY, EPC2, EPHX1, EPS8, ERBB3, ESF1, ESYT2, ETF1, ETV6, EVI5, EXOC6, EXOC7, EZR, FAF2, FAM107B, FAM168A, FAM222B, FARP2, FAT1, FBXL20, FBXO21, FBXW7, FCGBP, FGA, FGD6,
FHIT, FILIP1, FMNL2, FNBP1, FOCAD, FOSL1, FOSL2, FRMD3, FSTL4, FTL, FTO, G3BP2, GALNT15, GCN1, GCNT2, GFPT1, GK5, GLIS3, GLS2, GMDS, GNAQ, GNB1, GNPDA1, GOLM1, GPATCH8,
GPCPD1, GPRC5A, GPRIN3, GRAMD1A, GSE1, GSPT1, GTF2I, HDAC8, HDAC9, HDLBP, HELLS, HERC2, HIBCH, HIF1A, HIPK3, HNRNPH1, HOMER2, HSPA5, IBTK, IGF2BP2, IGF2BP3, IGFBP4, IMMP2L, INO80D, INPP4B,
INSR, ITCH, ITM2B, JUP, KANK1, KANSL1, KCNT2, KDELR1, KDM5A, KIAA0319, KIAA0319L, KIAA1958, KIF13A, KIF13B, KIFC3, KIRREL3, KLF3, KLHL24, KPNA6, KYNU, LAPTM4B, LATS2, LDLRAD4, LGALS12, LHFPL2,
LITAF, LNX1, LPAR1, LPCAT3, LPGAT1, LRBA, LRIG1, LRP10, LSM14A, LTBR, LUC7L, LYN, MACROD2, MAML3, MAP3K21, MAP4, MAP4K3, MAPK1IP1L, MBNL1, MECP2, MEF2A, MEF2D, MEGF9, MFHAS1, MKLN1,
MLPH, MMAB, MON2, MORF4L1, MRPL13, MRPS18B, MTUS1, MUC5AC, MUC5B, MUSK, MYADM, MYO18A, MYO1B, MYO1D, MYO1E, NAMPT, NCOA2, NCOA3, NECTIN2, NF1, NFAT5, NFIA, NFX1, NIBAN2, NINL,
NIPSNAP2, NPAS2, NR1D2, NR2F2, NR6A1, NRG1, NRIP1, NSMCE2, NTN4, NUDCD3, NUDT19, OGA, ORAI2, OSBPL10, OSBPL9, OSGEP, PAFAH1B2, PARD3B, PARN, PATJ, PBRM1, PCDHB16, PCNX2, PDE10A, PDIA6,
PDK4, PDS5B, PER2, PGRMC2, PHACTR4, PHGDH, PHKB, PHYKPL, PICALM, PIR, PITX1, PKN1, PLA2G4A, PLCB1, PLD3, PLEKHA7, PLS1, PM20D1, PMEPA1, PNPT1, POLR2A, PPP1R12B, PRDX4, PRKCA, PRRC2B,
PRSS23, PSEN1, PSMA4, PSME4, PTGR1, PTGS2, PTPN3, PTPRA, PTPRJ, PTPRK, PTPRM, PUM1, PYGL, QKI, QRICH1, RAB10, RAB7A, RANBP17, RAPGEF1, RAPH1, RARB, RARRES1, RASEF, RBFOX3, RBM20,
RBM39, RBM6, RBPMS, RHPN2, RIC1, RIOK3, RNF115, RPL13A, RPL23A, RPL7, RPS11, RPS17, RPS19, RPS7, RTN4, RUFY1, SAE1, SARM1, SCAF8, SCFD1, SEC11A, SEC16A, SEC23A, SEC24C, SERBP1,
SERINC5, SETBP1, SFTPA2, SFXN5, SH3PXD2A, SH3RF1, SHTN1, SINHCAF, SLC22A23, SLC23A1, SLC25A2, SLC2A1, SLC35B4, SLC35D2, SLC38A2, SLMAP, SLTM, SMAD2, SMAD5, SMARCA1, SMG6, SND1, SNRNP200, SNX25, SOCS6,
SPAG9, SPATS2L, SPIDR, SPNS1, SPPL2A, SQSTM1, SRBD1, SREBF2, SRP54, SRPK2, SRRM1, SRRM2, ST6GAL2, STAG2, STK38, SUPT6H, TAC4, TACC1, TACC2, TAF1, TAF15, TANC1, TANC2, TBC1D14, TBC1D8,
TBCA, TBX18, TESC, TFPI, TGFBI, THADA, THRB, THSD4, TIMP1, TLK1, TMED10, TMEM41B, TMTC2, TNFRSF1A, TNKS2, TNPO1, TNRC6B, TOM1L2, TOR1AIP2, TP53, TP63, TRAPPC12, TRIM33, TRIP4, TRMT2B,
TSG101, TSPAN14, TTC28, TUT7, TXNDC11, UBAP1, UBE2K, UBE3A, UBR3, UBR4, UBR5, UGDH, USP36, UTP6, VCAN, VDAC2, VMP1, VPS13A, VPS53, VPS54, WDFY2, WDFY3, WDR72, WWC1, WWOX,
WWTR1, XIAP, XPR1, XRCC4, XRCC5, XRN1, YIPF4, YTHDF2, YWHAE, YWHAG, YY1, ZBTB20, ZC3H14, ZCCHC7, ZFAND3, ZFHX3, ZFX, ZFYVE9, ZKSCAN1, ZMAT4, ZMIZ1, ZMYM4, ZNF148, ZSWIM5, ZSWIM6
